# Sirt7 KO mouse GSE50076 sample 2580

Organism: Mus musculus
Source: Enrichr library Gene Perturbations from GEO
Set type: genes differentially expressed after knockdown, knockout, mutation or overexpression of the named gene
Resource: http://www.ncbi.nlm.nih.gov/geo/

Up-regulated or higher (359):
1700091H14Rik, 1810055G02Rik, 2010003K11Rik, 2700099C18Rik, 2810408B13Rik, A630038E17Rik, Abcd2, Acnat2, Acot3, Adrb3, Agl, Ahsp, AI504432, AI842136, Aimp1, Akr1b7, Alox15, Amdhd1, Angptl4, Anln, Anxa11, Anxa5, Ap1s1, Aqp8, Arf5,
Arhgdia, Arhgef16, Arid5b, Asf1b, Asic5, Rad54l, AU016916, Aurkb, B3galnt1, Baiap2l1, BC005685, BC018473, BC023105, BC025446, Bche, Bcl2l15, Bcl6, Bcl7c, Bco2, Bex1, Bex3, Bex4, Birc5, Blvrb, Bpgm,
Bub1, C1qa, C79246, Ca2, Camk2b, Camp, Ccna2, Ccnb1, Ccnb2, Ccnd1, Cd14, Cd1d2, Cd24a, Cd28, Cd3d, Cd3g, Cd8a, Cd8b1, Cd9, Cdc20, Cdc25b, Cdca5, Cdk1, Cdkn2d, Cenpa,
Cenpf, Cenph, Cenpk, Cep55, Cep85, Chil3, Chrna4, Ckap2, Clcn7, Clmp, Cln6, Cltrn, Csad, Csprs, Cxcr4, Cyp17a1, Cyp2a5, Cyp2b10, Cyp2b9, Cyp2c38, Cyp2c39, Cyp39a1, Cyp3a41b, Cyp3a44, Cyp4a10,
Cyp4a14, Cyp4a31, Cytip, D17H6S56E-5, D18ERTD232E, Defb1, Depdc1a, Dntt, Dpep1, Dync1li1, E2f1, E2f8, Ect2, Efna1, Egr1, Elovl2, Elovl6, Emp1, Eno2, Fads2, Fam89a, Fasn, Fcgr3, Fgf21, Fignl1,
Fkbp5, Fmo3, Fxyd3, Gale, Galk1, Gbp2b, Rgs16, Gdf10, Gdf15, Gdpd3, Glipr1, Gm10330, Gm10409, Gm20747, Gm20777, GM2397, Gm4354, Gngt1, Golt1a, Gpc3, Gpr12, Gstt3, Gypa, Gzma, Gzmb,
H19, H2-Q2, H2-T11-ps, H2-T13, H2ac23, H2ac25, Habp4, Hba-a2, Hdhd2, Hebp2, Hells, Hjurp, Hmgb2, Hmmr, Hoxc8, Hsd17b6, Hspa1b, Ift57, Igf2bp2, Igf2bp3, Igh-VJ558, Iqgap3, Jchain, Junb, Kcnn4,
Kif20a, Mpp1, Kif22, Klf10, Klk1b9, Lats1, Lck, LOC100504128, LOC100504837, LOC100505168, LOC381765, LOC624295, LOC664787, LOC665506, Lpin1, Lpin2, Ltbp1, Ly6a, Ly6f, Lypd8l, Lzts2, Mad2l1, Mad2l2, Maff, Map1lc3a,
Map2k6, Gck, Mcam, Mcm5, Mcm6, Mcrip1, Mia2, Mis18bp1, Mki67, Mogat1, Morc4, Mpo, Mr1, Mtfr2, Myb, Myom1, Naip2, Ncapg, Ncapg2, Ncaph, Ncmap, Ndc80, Neil3, Ngp, Notum,
Nr0b2, Nr1d1, Nrm, Nuf2, Nusap1, Ocel1, Otud7b, Panx1, Pawr, Pbk, Pclaf, Pcp4l1, Pctp, Pdzk1ip1, Peg10, Pfkfb1, Pglyrp1, Pla2g6, Pla2g7, Plekhf1, Plin3, Plin4, Plin5, Plk1, Pls1,
Plscr2, Pnpla3, Polr3gl, Ppargc1a, Prc1, Prl2c2, Prom1, Ptgr1, Pttg1, Rab6b, Racgap1, Rad51ap1, Rad51b, Raet1a, Rag1, Rapgef4, Rbm6, Rdh11, Rdm1, Ren1, Rhoh, Ripply3, Rnaseh2c, Rnf186, Rogdi,
Rpl17, Rrm1, Rrm2, S100a9, Serpina1b, Serpinb8, Sgce, Sh2d1a, Shcbp1, Sigmar1, Slc15a2, Slc22a21, Slc22a26, Slc22a27, Slc22a29, Slc4a1, Slco1a4, Slpi, Smc2, Smim3, Snap25, Snca, Snrpc, Sox11, Spart,
Spink1, Spon2, Srgn, Srrm2, St3gal4, St3gal5, St6galnac1, St6galnac2, Stbd1, Steap1, Stil, Stmn1, Sult1e1, Syce2, Tbc1d8, Tbl3, Tceal9, Tcra, Tead2, Ten1, Tenm3, Tex52, Tfec, Tgif1, Tmed5,
Tmem242, Tmem243, Tmem87a, Tmod4, Tnfrsf13b, Top2a, Tpx2, Trav9d-3, Trib3, Trim59, Trpv2, Tspan8, Ttk, Tuba1a, Tubb2b, Tuft1, Txnip, Ube2c, Ugt2b37, Ugt2b38, Uhrf1, Unc119, Unc13b, Vldlr, Vnn1,
Wee1, Xlr3b, Xlr4c, Rad51, Zbtb16, Zdhhc2, Zfp820, Zfp991, Zwilch

Down-regulated or lower (241):
1700010I14Rik, 1810021B22Rik, 3110070M22Rik, 4833420G17Rik, 6030458C11Rik, Abcb10, Abcb1b, Abcc2, Abhd1, Acad10, Acsm2, Adam11, Adamdec1, AI646383, Akap17b, Akr1c21, Aldh18a1, Amacr, Ampd3, Ankrd2, Ankrd33b, Apol9b, Armc7, Asns, Atp11a,
Bace2, BC003965, BC024137, Bid, Bmp4, C6, Capn8, Carmil1, Cav1, Ccnb1ip1, Ccnf, Cd207, Cd300ld, Cdcp1, Cdkl2, Ces4a, Chst7, Cish, Clcn2, Clec2h, Col14a1, Cox18, Cptp, Crybb3, Csf2rb2,
Cxcl1, Cxcl10, Cxcl14, Cyb561, Cyp2c37, Cyp2c50, Cyp2c54, Cyp2c55, Cyp2c68, Cyp7a1, D17892, D7Bwg0826e, Dact1, Dct, Dlc1, Dnaaf4, Dnase1l2, Dock5, Dpt, Exosc1, Extl1, F630007L15Rik, Fam174b, Fam241b, Fgfr4,
Fgl1, Ficd, Fmr1nb, Foxa2, Foxq1, Fzd8, Gadd45g, Gm3373, Gna14, Gnat1, Grk5, H3c15, Hao2, Heatr5b, Helz2, Hexd, Hfe, Hnf4aos, Hs3st3a1, Hsd17b3, Hsf4, Htr1d, Ifi209, Ifih1, Ifit1,
Igfals, Igfbp5, Igtp, Il3ra, Irf5, Kcne3, Klf1, Klhdc8a, Kynu, Lama2, Lama3, Leng1, LOC100504952, LOC640746, Loxl4, Lratd1, Magix, Meg3, Meox1, Mettl18, Mettl23, Mical2, Mlh1, Mmp11, Mocs1,
Mt1, Mx1, Nat8, Nat8f5, Neu2, Ngf, Nmnat3, Noct, Nox4, Npas2, Nr5a2, Nrap, Oasl2, Obp2a, Olfm3, Id3, Orm3, P2ry2, Paqr7, Pcyt2, Pde4b, Pde6c, Phlda1, Pi4k2b, Pla2g4b,
Pla2r1, Plce1, Plekhb2, Plekhg6, Plxna2, Polr3g, Ppfibp2, Ppp1r10, Ppp1r3f, Prmt6, Prxl2b, Ptk2b, Ptk6, Rab26os, Rab3gap2, Rhbdd1, Rian, Ripor2, Rnase2a, Rnf157, Rnf43, Rpl31-ps1, Rps19, Rtp3, S1pr5,
Saa1, Saa2, Scnm1, Scnn1a, Serpina12, Serpinc1, Sp5, Shisa2, Sirt7, Slc13a2, Slc16a6, Slc22a3, Slc22a7, Slc25a25, Slc25a35, Slc26a4, Slc34a2, Slc37a1, Slc3a1, Slc41a2, Smo, Snord47, Xdh, Sorl1, Sowaha,
Sparcl1, Srd5a2, Srms, Sstr2, St7, Sugct, Sulf2, Sult5a1, Susd4, Tbc1d24, Tbc1d8b, Tex12, Tiam2, Tifa, Tmem267, Tmem51, Tmem68, Tnfrsf4, Trim12a, Trim34a, Ttc39b, Twist1, Ubiad1, Uggt2, Ugt3a1,
Usp36, Wdfy2, Wnt5a, Xirp1, Xist, Yipf4, Yjefn3, Zbtb21, Zbtb25, Zbtb45, Zdhhc14, Zfp395, Zfp467, Zfp566, Zfp758, Zfp810

Study: GSE50076
